4EGI-1_SNU-423
Homo sapiens, Harmonizome dataset Tahoe Therapeutics Tahoe 100M Perturbation Atlas

4EGI-1 perturbation in SNU-423 cell line (Tahoe Therapeutics)

Set type: drug perturbation
Association: gene-drug perturbation associations by differential expression of gene following drug perturbation
Measurement: gene expression by RNA-seq

Increased expression (100):
- SOD2 (superoxide dismutase 2)
- HIVEP2 (HIVEP zinc finger 2)
- HDAC9 (histone deacetylase 9)
- EEF2 (eukaryotic translation elongation factor 2)
- NAV2 (neuron navigator 2)
- TRIO (trio Rho guanine nucleotide exchange factor)
- IGFN1 (immunoglobulin like and fibronectin type III domain containing 1)
- GBE1 (1,4-alpha-glucan branching enzyme 1)
- KYNU (kynureninase)
- RND3 (Rho family GTPase 3)
- MAGI2 (membrane associated guanylate kinase, WW and PDZ domain containing 2)
- VEGFA (vascular endothelial growth factor A)
- FNIP1 (folliculin interacting protein 1)
- CDH13 (cadherin 13)
- NEDD4L (NEDD4 like E3 ubiquitin protein ligase)
- ZSWIM6 (zinc finger SWIM-type containing 6)
- KCNMA1 (potassium calcium-activated channel subfamily M alpha 1)
- GPC6 (glypican 6)
- DCBLD2 (discoidin, CUB and LCCL domain containing 2)
- ITGA2 (integrin subunit alpha 2)
- FTH1 (ferritin heavy chain 1)
- VCAN (versican)
- DUSP10 (dual specificity phosphatase 10)
- FNDC3B (fibronectin type III domain containing 3B)
- JMJD1C (jumonji domain containing 1C)
- TMEM132D (transmembrane protein 132D)
- EEF1A1 (eukaryotic translation elongation factor 1 alpha 1)
- SIPA1L1 (signal induced proliferation associated 1 like 1)
- IMMP2L (inner mitochondrial membrane peptidase subunit 2)
- AGAP1 (ArfGAP with GTPase domain, ankyrin repeat and PH domain 1)
- VMP1 (vacuole membrane protein 1)
- SQSTM1 (sequestosome 1)
- ABL2 (ABL proto-oncogene 2, non-receptor tyrosine kinase)
- OSBPL8 (oxysterol binding protein like 8)
- MACF1 (microtubule actin crosslinking factor 1)
- FMNL2 (formin like 2)
- HMGA2 (high mobility group AT-hook 2)
- RAB7A (RAB7A, member RAS oncogene family)
- INTS6 (integrator complex subunit 6)
- HSP90AB1 (heat shock protein 90 alpha family class B member 1)
- NR3C1 (nuclear receptor subfamily 3 group C member 1)
- PPFIBP1 (PPFIB scaffold protein 1)
- LAMC1 (laminin subunit gamma 1)
- HUWE1 (HECT, UBA and WWE domain containing E3 ubiquitin protein ligase 1)
- GOLGB1 (golgin B1)
- BACE2 (beta-secretase 2)
- ASPH (aspartate beta-hydroxylase)
- ETS1 (ETS proto-oncogene 1, transcription factor)
- ATP2B1 (ATPase plasma membrane Ca2+ transporting 1)
- SPAG9 (sperm associated antigen 9)
- SFTPA2 (surfactant protein A2)
- IGF2R (insulin like growth factor 2 receptor)
- ANKRD1 (ankyrin repeat domain 1)
- CTSB (cathepsin B)
- VAC14 (VAC14 component of PIKFYVE complex)
- AHR (aryl hydrocarbon receptor)
- MCTP1 (multiple C2 and transmembrane domain containing 1)
- TNFAIP3 (TNF alpha induced protein 3)
- MLPH (melanophilin)
- ERBIN (erbb2 interacting protein)
- APP (amyloid beta precursor protein)
- HERC4 (HECT and RLD domain containing E3 ubiquitin protein ligase 4)
- ZMIZ1 (zinc finger MIZ-type containing 1)
- KLHL24 (kelch like family member 24)
- PPP1R15A (protein phosphatase 1 regulatory subunit 15A)
- FBXL7 (F-box and leucine rich repeat protein 7)
- IRAK2 (interleukin 1 receptor associated kinase 2)
- ZFYVE16 (zinc finger FYVE-type containing 16)
- EPAS1 (endothelial PAS domain protein 1)
- USP9X (ubiquitin specific peptidase 9 X-linked)
- TTC28 (tetratricopeptide repeat domain 28)
- FBXO32 (F-box protein 32)
- SPTBN1 (spectrin beta, non-erythrocytic 1)
- HSPA8 (heat shock protein family A (Hsp70) member 8)
- PPARD (peroxisome proliferator activated receptor delta)
- SPTAN1 (spectrin alpha, non-erythrocytic 1)
- FNIP2 (folliculin interacting protein 2)
- NOTCH2 (notch receptor 2)
- DOCK5 (dedicator of cytokinesis 5)
- GFPT2 (glutamine--fructose-6-phosphate transaminase 2)
- MYOF (myoferlin)
- HNRNPC (heterogeneous nuclear ribonucleoprotein C)
- USP53 (ubiquitin specific peptidase 53)
- PHF3 (PHD finger protein 3)
- GPR176 (G protein-coupled receptor 176)
- PGM3 (phosphoglucomutase 3)
- STAG2 (STAG2 cohesin complex component)
- CTNNA1 (catenin alpha 1)
- SVIL (supervillin)
- RICTOR (RPTOR independent companion of MTOR complex 2)
- INHBA (inhibin subunit beta A)
- MMP12 (matrix metallopeptidase 12)
- GPHN (gephyrin)
- AKAP13 (A-kinase anchoring protein 13)
- ZEB1 (zinc finger E-box binding homeobox 1)
- BRD2 (bromodomain containing 2)
- SPSB1 (splA/ryanodine receptor domain and SOCS box containing 1)
- SLC39A11 (solute carrier family 39 member 11)
- EVC (EvC ciliary complex subunit 1)
- PABPC1 (poly(A) binding protein cytoplasmic 1)

Decreased expression (100):
VIM FRMD4A GAPDH FN1 SPARC TMSB10 HLA-B FTL MARCKS ZMYND8 TPT1 SCD PTMA PGK1 IER3 P4HA2 COL1A1 RPS6 MT2A EXT1 SERPINE1 NAMPT RTN4 COL1A2 UGCG
GLIS3 IQCJ-SCHIP1 RPL35A GNAS WSB1 HLA-A IGFBP3 TPM4 RPLP2 RPS24 TANC2 CADM1 TGFBI DLG1 IFITM3 EGR1 RPS8 TOP2A RPL19 THBS1 RPL36A TENM2 RPLP1 VDAC1 MKI67
NDRG1 ITGB1 AHNAK RRBP1 ARPC2 RPL11 RPS19 SFRP1 ANLN RPL32 RPS23 NUCKS1 PHLDB2 TXNRD1 RPL36 RPL37A PAPPA KPNB1 HLA-E LRRC7 LOX PTPRF TNNC1 ARL6IP1 KHDRBS1
RPL12 RPS21 FLNB RPL26 NPEPPS RPL9 DEK TUBB YWHAZ SLC25A5 NRN1 KRT19 RPS13 RPS27A TENT5A PDE10A RPL31 CENPF SLC38A1 CAVIN1 ADM RPS29 CTSD RBM39 SRGN
